# sulfamethoxazole-4690

Organism: Homo sapiens
Source: Harmonizome dataset CMAP Signatures of Differentially Expressed Genes for Small Molecules
Set type: small molecule perturbation
Association: gene-small molecule associations by differential expression of gene following small molecule perturbation
Measurement: gene expression by microarray

Increased expression (98):
APBB2, FRMD4A, GFI1, PLEK, ALDH7A1, ZNF652, ZNF606, ANP32A-IT1, FLCN, MAP2K5, ZIC3, ICA1, BHLHE40, RPH3AL, RNGTT, HFE, PSG6, CHRNA3, MEGF8, F12, BMP8B, GUSBP3, FZR1, ATM, HOXB2,
SPINK2, RAB6A, ROM1, GLB1L, FUS, C10orf95, VDR, RAI2, ADGRG2, FGF13, IFT54, DNMT3A, GAD1, GPR143, ZCCHC4, ZNF222, ZNF473, LRRC37A3, PBOV1, TLR2, HSPG2, ALDH1A2, QKI, HSP90B1, GAS7,
PPIL2, ZNF76, NFATC3, AGFG2, PER1, VDAC3, RPL10L, BMP5, RMND5A, CD58, KAZALD1, FLOT1, BORCS6, GULP1, GALC, SPRED2, QSER1, SLC23A2, DIXDC1, ARAP1, RNASE2, MUC1, CDC42EP3, PHLDB1, LAT2,
DLC1, FBXO11, ACOT11, SCN10A, EN2, KCNMA1, PPP2R1B, SRSF7, AMBP, RALGPS2, RASAL2, STATH, TPMT, ZDHHC11, SCG2, SORT1, NFKBIL1, NEDD4L, SERPINA1, CAMK2G, KCNJ3, GINS4, ST3GAL4

Decreased expression (99):
- ACSL4 (acyl-CoA synthetase long chain family member 4)
- AKT2 (AKT serine/threonine kinase 2)
- ARHGEF26 (Rho guanine nucleotide exchange factor 26)
- ATP8B2 (ATPase phospholipid transporting 8B2)
- ATPAF2 (ATP synthase mitochondrial F1 complex assembly factor 2)
- BFSP1 (beaded filament structural protein 1)
- CACNA1H (calcium voltage-gated channel subunit alpha1 H)
- CAMK1 (calcium/calmodulin dependent protein kinase I)
- CD79A (CD79a molecule)
- CLCN6 (Cl-/H+ antiporter 6)
- CLIC2 (CLIC family member 2)
- CNR2 (cannabinoid receptor 2)
- DNALI1 (dynein axonemal light intermediate chain 1)
- DOC2A (double C2 domain alpha)
- DSPP (dentin sialophosphoprotein)
- ERN2 (endoplasmic reticulum to nucleus signaling 2)
- ETAA1 (ETAA1 activator of ATR kinase)
- FAM131A (family with sequence similarity 131 member A)
- FARP2 (FERM, ARH/RhoGEF and pleckstrin domain protein 2)
- FLJ21369
- FLJ22184
- FSTL3 (follistatin like 3)
- FURIN (furin, paired basic amino acid cleaving enzyme)
- GEMIN8 (gem nuclear organelle associated protein 8)
- GLRA1 (glycine receptor alpha 1)
- GPC3 (glypican 3)
- H1-3 (H1.3 linker histone, cluster member)
- H2AC18 (H2A clustered histone 18)
- H2BC15 (H2B clustered histone 15)
- HOXA4 (homeobox A4)
- HOXC8 (homeobox C8)
- HSPB6 (heat shock protein family B (small) member 6)
- IL12RB1 (interleukin 12 receptor subunit beta 1)
- IPO8 (importin 8)
- KCTD20 (potassium channel tetramerization domain containing 20)
- KIF13A (kinesin family member 13A)
- KLF13 (KLF transcription factor 13)
- KLHL25 (kelch like family member 25)
- KPNA5 (karyopherin subunit alpha 5)
- KRT31 (keratin 31)
- LOC202181
- MAB21L4 (mab-21 like 4)
- MAP3K1 (mitogen-activated protein kinase kinase kinase 1)
- MBL1P (mannose binding lectin 1, pseudogene)
- MBNL3 (muscleblind like splicing regulator 3)
- MGC12488
- MUL1 (mitochondrial E3 ubiquitin protein ligase 1)
- MYL5 (myosin light chain 5)
- NAG18
- NALF1 (NALCN channel auxiliary factor 1)
- NHERF2 (NHERF family PDZ scaffold protein 2)
- NIPAL2 (NIPA like domain containing 2)
- NOCT (nocturnin)
- NPM3 (nucleophosmin/nucleoplasmin 3)
- NT5E (5'-nucleotidase ecto)
- OR7E156P (olfactory receptor family 7 subfamily E member 156 pseudogene)
- OVGP1 (oviductal glycoprotein 1)
- PDE12 (phosphodiesterase 12)
- PMEL (premelanosome protein)
- POLH (DNA polymerase eta)
- PRB3 (proline rich protein BstNI subfamily 3)
- PRF1 (perforin 1)
- PRR4 (proline rich 4)
- PRSS53 (serine protease 53)
- PTPRS (protein tyrosine phosphatase receptor type S)
- QPCT (glutaminyl-peptide cyclotransferase)
- RAB3A (RAB3A, member RAS oncogene family)
- RAB3D (RAB3D, member RAS oncogene family)
- RAB3IL1 (RAB3A interacting protein like 1)
- RCN1 (reticulocalbin 1)
- RELB (RELB proto-oncogene, NF-kB subunit)
- RGS20 (regulator of G protein signaling 20)
- RNASEL (ribonuclease L)
- RPGRIP1L (RPGRIP1 like)
- SAA3P (serum amyloid A3, pseudogene)
- SAMD9 (sterile alpha motif domain containing 9)
- SCYL2 (SCY1 like pseudokinase 2)
- SKI (SKI proto-oncogene)
- SLC12A5 (solute carrier family 12 member 5)
- SLC25A21 (solute carrier family 25 member 21)
- SLC25A22 (solute carrier family 25 member 22)
- SLC44A1 (solute carrier family 44 member 1)
- SP1 (Sp1 transcription factor)
- STK16 (serine/threonine kinase 16)
- STMN3 (stathmin 3)
- TIGD6 (tigger transposable element derived 6)
- TMEM120B (transmembrane protein 120B)
- TMEM158 (transmembrane protein 158)
- TNRC6B (trinucleotide repeat containing adaptor 6B)
- TRNAU1AP (tRNA selenocysteine 1 associated protein 1)
- TSPAN1 (tetraspanin 1)
- TUBB2B (tubulin beta 2B class IIb)
- UBE2L6 (ubiquitin conjugating enzyme E2 L6)
- UPP1 (uridine phosphorylase 1)
- VIM (vimentin)
- WDR91 (WD repeat domain 91)
- ZBTB22 (zinc finger and BTB domain containing 22)
- ZNF141 (zinc finger protein 141)
- ZNF329 (zinc finger protein 329)
